# CPC017 MCF7 6H-kirromycin-10.0

Organism: Homo sapiens
Source: Enrichr library LINCS L1000 Chem Pert
Set type: genes differentially expressed after treatment with a drug or compound
Resource: https://clue.io/

Up-regulated or higher (42):
ADCY1, AMDHD2, ANXA2P1, ATF4, ATP6V0A1, AVEN, BAG4, BATF, BUB1, C14orf93, CCL18, CCNC, CEP135, CHML, CILP, CNOT3, CNOT8, CYLD, DGCR6L, FCAR, FRMPD4, GINS2, ID4, IDUA, IFI44L,
IMPDH1, ITGA2, ITGB4, KCNA6, MAPKBP1, MARS1, NALF2, NAXD, NPAS2, PARM1, PWP1, RAB11FIP2, STK10, TAF6, TBC1D1, TFEB, TP53BP1

Down-regulated or lower (42):
- ZNRF4 (zinc and ring finger 4)
- AGRN (agrin)
- ZPBP (zona pellucida binding protein)
- ABCA6 (ATP binding cassette subfamily A member 6)
- ZYX (zyxin)
- CIB2 (calcium and integrin binding family member 2)
- ZNF839 (zinc finger protein 839)
- HAX1 (HCLS1 associated protein X-1)
- GNAS (GNAS complex locus)
- BRAP (BRCA1 associated protein)
- CRLF3 (cytokine receptor like factor 3)
- CXCL13 (C-X-C motif chemokine ligand 13)
- DR1 (down-regulator of transcription 1)
- MARCKS (myristoylated alanine rich protein kinase C substrate)
- ERAP1 (endoplasmic reticulum aminopeptidase 1)
- HSPA13 (heat shock protein family A (Hsp70) member 13)
- ATXN2L (ataxin 2 like)
- POLR1HASP (POLR1H antisense, pseudogene)
- BMP15 (bone morphogenetic protein 15)
- ZP2 (zona pellucida glycoprotein 2)
- EPHA3 (EPH receptor A3)
- AGL (amylo-alpha-1,6-glucosidase and 4-alpha-glucanotransferase)
- CGREF1 (cell growth regulator with EF-hand domain 1)
- ALDH3A2 (aldehyde dehydrogenase 3 family member A2)
- ZSCAN16 (zinc finger and SCAN domain containing 16)
- ATAD2 (ATPase family AAA domain containing 2)
- TEX10 (testis expressed 10)
- DCAF15 (DDB1 and CUL4 associated factor 15)
- FPGS (folylpolyglutamate synthase)
- ZRSR2 (zinc finger CCCH-type, RNA binding motif and serine/arginine rich 2)
- CD164 (CD164 molecule)
- SLC25A46 (solute carrier family 25 member 46)
- ZNF84 (zinc finger protein 84)
- ADM (adrenomedullin)
- ZZEF1 (zinc finger ZZ-type and EF-hand domain containing 1)
- ZSCAN12 (zinc finger and SCAN domain containing 12)
- ZNHIT1 (zinc finger HIT-type containing 1)
- ATP5PD (ATP synthase peripheral stalk subunit d)
- CH25H (cholesterol 25-hydroxylase)
- ABCF2 (ATP binding cassette subfamily F member 2)
- ZNF93 (zinc finger protein 93)
- NOP14-AS1 (NOP14 antisense RNA 1)
